# CRCGN015_HEPG2_48H:F08

Organism: Homo sapiens
Source: Harmonizome dataset Carcinogenome Chemical Perturbation Carcinogenicity Signatures
Set type: small molecule perturbation
Association: gene-small molecule perturbation associations by differential expression of gene following small molecule perturbation
Measurement: gene expression by L1000 assay

hexachlorocyclopentadiene 33.82 um perturbation at 48 h in HEPG2 (Carcinogenome)

Increased expression (5):
INPP4B, PRR15L, PIGB, EIF3E, SIRT3

Decreased expression (7):
- S100P (S100 calcium binding protein P)
- ISOC1 (isochorismatase domain containing 1)
- DCK (deoxycytidine kinase)
- RHOB (ras homolog family member B)
- CXADR (CXADR cell adhesion molecule)
- TM9SF3 (transmembrane 9 superfamily member 3)
- MTF2 (metal response element binding transcription factor 2)
